Organism: Homo sapiens
Source: Enrichr library RummaGEO DrugPerturbations 2025
Set type: genes differentially expressed after treatment with a drug or compound
Resource: https://rummageo.com/

Up-regulated or higher (144):
- ALOX12B (arachidonate 12-lipoxygenase, 12R type)
- ANKRD34A (ankyrin repeat domain 34A)
- APOA1 (apolipoprotein A1)
- ARL4C (ARF like GTPase 4C)
- ARMC12 (armadillo repeat containing 12)
- ATP6V1B1 (ATPase H+ transporting V1 subunit B1)
- BANF2 (BANF family member 2)
- BBOX1 (gamma-butyrobetaine hydroxylase 1)
- BHLHA15 (basic helix-loop-helix family member a15)
- C13orf46 (chromosome 13 open reading frame 46)
- C16orf86 (chromosome 16 open reading frame 86)
- C19orf38 (chromosome 19 open reading frame 38)
- C1QTNF9 (C1q and TNF related 9)
- C20orf144 (chromosome 20 open reading frame 144)
- CACHD1 (cache domain containing 1)
- CACNB3 (calcium voltage-gated channel auxiliary subunit beta 3)
- CAPN9 (calpain 9)
- CBARP (CACN subunit beta associated regulatory protein)
- CD27 (CD27 molecule)
- CDKN2C (cyclin dependent kinase inhibitor 2C)
- CELSR2 (cadherin EGF LAG seven-pass G-type receptor 2)
- CH25H (cholesterol 25-hydroxylase)
- CIB3 (calcium and integrin binding family member 3)
- CIMAP1D (CIMAP1 family member D)
- CIMAP3 (ciliary microtubule associated protein 3)
- CLDN6 (claudin 6)
- CLEC4G (C-type lectin domain family 4 member G)
- CNPY4 (canopy FGF signaling regulator 4)
- CRHR2 (corticotropin releasing hormone receptor 2)
- CSPG5 (chondroitin sulfate proteoglycan 5)
- CYP26C1 (cytochrome P450 family 26 subfamily C member 1)
- DCST2 (DC-STAMP domain containing 2)
- DMTN (dematin actin binding protein)
- DNAAF3 (dynein axonemal assembly factor 3)
- DPRX (divergent-paired related homeobox)
- DUOX1 (dual oxidase 1)
- DYRK3 (dual specificity tyrosine phosphorylation regulated kinase 3)
- E2F2 (E2F transcription factor 2)
- ERFL (ETS repressor factor like)
- ETNK2 (ethanolamine kinase 2)
- F7 (coagulation factor VII)
- FGF21 (fibroblast growth factor 21)
- FGFR4 (fibroblast growth factor receptor 4)
- FIBIN (fin bud initiation factor homolog)
- FLT3 (fms related receptor tyrosine kinase 3)
- FOXI1 (forkhead box I1)
- FUT1 (fucosyltransferase 1 (H blood group))
- GAL3ST3 (galactose-3-O-sulfotransferase 3)
- GGT1 (gamma-glutamyltransferase 1)
- GJB5 (gap junction protein beta 5)
- GLRA1 (glycine receptor alpha 1)
- GNAO1 (G protein subunit alpha o1)
- GSTA1 (glutathione S-transferase alpha 1)
- GSTM3 (glutathione S-transferase mu 3)
- HES3 (hes family bHLH transcription factor 3)
- HGFAC (HGF activator)
- HIC1 (HIC ZBTB transcriptional repressor 1)
- HLA-DQB2 (major histocompatibility complex, class II, DQ beta 2)
- HLF (HLF transcription factor, PAR bZIP family member)
- HMX2 (H6 family homeobox 2)
- HOXB5 (homeobox B5)
- HSD11B1L (hydroxysteroid 11-beta dehydrogenase 1 like)
- HSD11B2 (hydroxysteroid 11-beta dehydrogenase 2)
- ID3 (inhibitor of DNA binding 3)
- IFNL1 (interferon lambda 1)
- IFNL4 (interferon lambda 4 (gene/pseudogene))
- IGFBP6 (insulin like growth factor binding protein 6)
- IL11RA (interleukin 11 receptor subunit alpha)
- IL36G (interleukin 36 gamma)
- INHBE (inhibin subunit beta E)
- INPP5J (inositol polyphosphate-5-phosphatase J)
- IQCF1 (IQ motif containing F1)
- KCNG3 (potassium voltage-gated channel modifier subfamily G member 3)
- KLHL10 (kelch like family member 10)
- KLRG2 (killer cell lectin like receptor G2)
- KRT13 (keratin 13)
- KSR1 (kinase suppressor of ras 1)
- LHX3 (LIM homeobox 3)
- LTK (leukocyte receptor tyrosine kinase)
- MESP2 (mesoderm posterior bHLH transcription factor 2)
- MEX3B (mex-3 RNA binding family member B)
- MMP11 (matrix metallopeptidase 11)
- MOGAT3 (monoacylglycerol O-acyltransferase 3)
- MT1B (metallothionein 1B)
- MTARC1 (mitochondrial amidoxime reducing component 1)
- NCMAP (non-compact myelin associated protein)
- NFIX (nuclear factor I X)
- NKX2-4 (NK2 homeobox 4)
- NLGN2 (neuroligin 2)
- NOG (noggin)
- NUP210L (nucleoporin 210 like)
- NYAP1 (neuronal tyrosine phosphorylated phosphoinositide-3-kinase adaptor 1)
- OR1K1 (olfactory receptor family 1 subfamily K member 1)
- OR4K3 (olfactory receptor family 4 subfamily K member 3 (gene/pseudogene))
- OSBPL5 (oxysterol binding protein like 5)
- OTOP1 (otopetrin 1)
- OVOL1 (ovo like transcriptional repressor 1)
- PADI4 (peptidyl arginine deiminase 4)
- PALM3 (paralemmin 3)
- PCDH12 (protocadherin 12)
- PGF (placental growth factor)
- PINLYP (phospholipase A2 inhibitor and LY6/PLAUR domain containing)
- PLA2G2E (phospholipase A2 group IIE)
- PLEKHB1 (pleckstrin homology domain containing B1)
- POU2AF3 (POU class 2 homeobox associating factor 3)
- PRICKLE4 (prickle planar cell polarity protein 4)
- PVALB (parvalbumin)
- RAB26 (RAB26, member RAS oncogene family)
- RASA4 (RAS p21 protein activator 4)
- RASGEF1C (RasGEF domain family member 1C)
- RASSF10 (Ras association domain family member 10)
- RCOR2 (REST corepressor 2)
- RECQL4 (RecQ like helicase 4)
- RHBDL1 (rhomboid like 1)
- RIBC2 (RIB43A domain with coiled-coils 2)
- RNASE13 (ribonuclease A family member 13 (inactive))
- RNF222 (ring finger protein 222)
- RTN4RL2 (reticulon 4 receptor like 2)
- SAMD11 (sterile alpha motif domain containing 11)
- SBDS (SBDS ribosome maturation factor)
- SCN2B (sodium voltage-gated channel beta subunit 2)
- SCT (secretin)
- SH3TC1 (SH3 domain and tetratricopeptide repeats 1)
- SLC25A41 (solute carrier family 25 member 41)
- SLC2A4 (solute carrier family 2 member 4)
- SMTNL2 (smoothelin like 2)
- SOX3 (SRY-box transcription factor 3)
- SP6 (Sp6 transcription factor)
- SPDEF (SAM pointed domain containing ETS transcription factor)
- SPPL2C (signal peptide peptidase like 2C)
- TBPL2 (TATA-box binding protein like 2)
- TBX6 (T-box transcription factor 6)
- TEDC1 (tubulin epsilon and delta complex 1)
- TIGD3 (tigger transposable element derived 3)
- TLE6 (TLE family member 6, subcortical maternal complex member)
- TMEM52 (transmembrane protein 52)
- TMEM8B (transmembrane protein 8B)
- TNNC2 (troponin C2, fast skeletal type)
- UCHL1 (ubiquitin C-terminal hydrolase L1)
- USP51 (ubiquitin specific peptidase 51)
- VSIG8 (V-set and immunoglobulin domain containing 8)
- WNT10B (Wnt family member 10B)
- ZNF541 (zinc finger protein 541)
- ZNRF4 (zinc and ring finger 4)

Down-regulated or lower (146):
PTS, ATP6V1F, C14orf119, CAV2, SERPINB8, PABIR1, VPS29, VCAN, PNMA1, TNFRSF10D, ANKRD30B, XPA, AQP9, PLK2, MOB4, LAMTOR3, UBQLN2, SSBP1, SFPQ, LAMA4, GPR183, CHMP1B, WDR19, SPIN4, TOMM5,
PRSS48, GNG10, TYW2, IFIT5, MAGOHB, SLC25A32, ATOSA, LSM3, CARD6, SDC2, PTPRE, BBS10, PLPP6, CCL2, UTP3, DPH6, SNRPD2, RTL8C, SMIM10L1, ABCA5, WFDC13, TMEM168, ZNF117, CHML, PRH2,
KLHL9, TMEM70, UBA3, CHURC1, ETFRF1, TMEM185B, RNPC3, BCL2A1, ZNF22, CD58, PIGW, ZNF33A, SCEL, AIM2, EMC6, PIGC, MRPL50, ZUP1, GBE1, EIF3CL, UBD, PCNX4, RBM12, BAG5, RANBP6,
TUG1, STEAP4, COMMD2, ALOX5AP, PEDS1-UBE2V1, UFM1, RRAGA, TRMT10C, DPH3, H2AC4, VMA21, METTL18, SMIM30, FAHD1, NCBP2AS2, HDAC9, UQCRQ, MED31, PYDC1, HCAR1, CXXC1, ZNF207, DDX60L, ZNF33B, KIAA1143,
NDUFB1, UCHL3, ZBED11, DYNLT3, ARL14, SAMD9, CSTF2T, TMEM106B, ANKRD36C, GPM6B, ZC2HC1A, DMAC1, TTC14, ALS2CL, ZBTB33, MAGEF1, TMEM167A, GLIPR1, GMFB, PTER, TCEAL1, BCL2L2-PABPN1, C21orf91, ZNF776, EPM2AIP1,
ABHD13, CD163, GPR87, TMEM265, ZNG1A, RBX1, SMC5, UBE2N, CLDN9, ATXN7L3B, EVI2B, CXCL5, SRGN, POC1B-GALNT4, TSPYL4, CD44, MAT2A, PPP3CA, RTL8A, THBS1, CAMK2N1

Set: GSE186460 3 V 6 BARICITINIB HUMAN
Study: GSE186460
